# SLC3A1

Organism: Homo sapiens
Source: Harmonizome dataset LINCS L1000 CMAP CRISPR Knockout Consensus Signatures
Set type: gene perturbation
Association: gene-gene associations by differential expression of gene A following perturbation of gene B
Measurement: gene expression by L1000 assay

solute carrier family 3 (amino acid transporter heavy chain), member 1. This gene encodes a type II membrane glycoprotein which is one of the components of the renal amino acid transporter which transports neutral and basic amino acids in the renal tubule and intestinal tract. Mutations and deletions in this gene are associated with cystinuria. Alternatively spliced transcript variants have been described, but their biological validity has not been determined. [provided by RefSeq, Jul 2008] (NCBI Entrez Gene Database, 6519)

Increased expression (250):
GRIA2, PBX1, GPM6B, CADPS2, OLFM4, RPS4Y1, CHI3L1, SLC26A2, LGR5, ALOX5, AZGP1, LRIG1, STON1, ANPEP, SLC24A3, NLGN4X, PTCH1, LEPR, APOD, MATN2, TMEM45A, EIF1AY, ANKRD10, NBPF10, NUCKS1,
PNMA8A, CXCL6, SUB1, SORL1, CYP4B1, PUF60, ZEB1, NID1, BEX1, CBX5, PCDH9, ISOC1, PDZRN3, ROBO1, NACC2, PTPRZ1, XYLT1, ZMIZ1, SEMA3C, MANSC1, IRS2, FCGR3B, HNRNPH3, SOX11, LGR4,
S100A8, ELOVL5, ZBTB20, KRT23, DNMT1, PRTN3, CLC, HNRNPA3, PLAGL1, B4GALT5, PDZD2, SFRP1, NOVA1, NAMPT, ID4, TNKS, PRUNE2, PLSCR4, ARID4A, RTN1, CROCCP2, KCNK3, ICMT, GATM, HNRNPA2B1,
TGOLN2, MT1M, GABRP, KAZN, ATP1A2, SYNM, IGFBP5, NFASC, ZFP36L2, GNAS, TMX4, IRAK3, ADD3, MB, FGFR3, LAMB1, MEIS2, HCRT, NEBL, ADAM22, ANP32E, HMGB1, SERPINB4, REV3L, CYP4F3,
DCN, ACSL1, PLCB4, RARRES1, BCHE, TRIM9, SPAG16, HDAC4, WT1, LTF, ANXA3, ADGRL3, ZFP36L1, CTBP1, AGPAT5, STK10, MCM7, NR2F1, NAV2, C5AR1, ELANE, GLDC, SEMA4C, FABP7, GREB1,
TRPS1, ABCC10, BNIP3, TUBGCP3, KRT15, ZWINT, MYBL1, S100B, SRI, OGN, RBM8A, TBC1D31, CDC20, MACF1, SMARCA1, PTGER4, NUP85, TSPYL5, ADAMTS3, CNR1, KDM5D, PAFAH1B1, RTN3, ANKS1A, SORBS1,
PALMD, NHLRC2, HOXB2, TIMP4, MPPED2, TUBB2B, ZIC1, ELOVL2, CSF2RB, PFKFB3, FGR, PPP2R5E, ARHGEF40, SCRIB, CHN1, SEMA5A, PCGF2, TCN1, KANK2, BID, SNX1, TUBA1A, PRKDC, SLC35E2B, BUB1B,
HELLS, TRMT5, GAS1, ANGEL2, CDC25B, PAXIP1, CAMSAP2, PDGFRA, ERAP1, CDC42EP4, FANCL, FOXM1, DLD, RELN, RO60, CD38, DMXL2, IGF1, CDK19, BTG2, PTN, BCLAF1, ANKRD27, RERE, VOPP1,
SLPI, TMCC1, SLTM, KCND3, IGFBP1, SRSF4, SEPHS1, PGAP1, SMCHD1, CDKN2C, KIF1A, SRPK2, WDFY3, ABCB1, AZU1, CFI, PTP4A2, JADE1, ANK2, CHST2, KCTD3, CDC7, BASP1, WWC3, TMEM109,
MEOX2, COL1A2, FGFR2, TNPO1, TMT1A, AKAP7, SYBU, DIRAS3, GRAMD1C, SKP2, GSE1, TIMELESS, NEFH, MARCKS, EIF5, SERPINB3, IL1R1, PCSK1, SETD6, ZDHHC17, GPM6A, CEACAM6, HMGN5, KRT14, KLHL23

Decreased expression (250):
CD9, GPRC5A, FN1, REEP5, H1-2, PHLDA2, S100A10, TEX10, AMIGO2, F2RL1, HSPB1, NVL, RGS10, TSPAN1, AGR2, CRIP1, CA2, FLNB, MYO1B, CDKN1A, HOXC6, FST, INHBA, XIC, HPRT1,
SUGCT, EVI2A, HTRA1, GPX1, SAT1, COMP, PLAAT3, PDP1, IFI27, ISG20, ISG15, SPINT2, AK1, CGRRF1, CTSH, RHOB, SH3TC1, TNNT1, VAMP8, BIK, NAT1, SPATS2L, CXCL13, DKK1, ATF3,
PLAU, THBS2, COL6A3, CHAC1, H1-0, CCNB1IP1, CD52, RPL36, PLK2, MICAL2, TNFRSF12A, CXCL9, ELL2, KLF4, IL6R, GSTO1, PHLDA1, ACOX2, SPR, GOLT1B, PALLD, CKS2, SAR1B, AQP3, ENC1,
EZR, PLVAP, PGF, MICA, ITM2C, IFT20, RNF7, BTF3P11, EGR1, MALL, PLS3, CCNA2, ERAP2, HMOX1, SQSTM1, MAFF, FUCA1, AK4, MLF1, RPS27L, CDC42, RGS4, CEMIP, COL4A2, KLHL24,
ATP6V1G1, SULT1C2, EFNA1, MYL6B, MAST4, EPCAM, GDF15, MAP2K3, ESRP1, DDN, ASS1, ZBED2, YBX3, COG7, RHOC, DAPK1, ODC1, BAD, ECM1, ARPP19, NRGN, HSPA1A, HOXC10, KRT18, GTF2H5,
CCDC85B, SNAI2, KRT7, MEF2C, APOBEC3B, SLC3A2, TM7SF2, EIF4EBP1, ATOX1, CNIH4, ACOT9, DRG1, MRPL18, GATA6, NPDC1, ID3, PRSS8, REG1A, CADM1, FSCN1, NPY, SKIC8, CD2, UPP1, BHMT,
IER3, PYCARD, TIMM8B, CCNB1, DNAJC15, ELF3, TUFT1, SLC67A1, FOSL1, SH3BGR, ETNPPL, CXCL14, FOLR1, GALNT14, MYRF, FXYD3, COL10A1, PXDC1, EMP1, CASP7, NDUFB1, MYBPC1, CREG1, CLEC2B, SURF1,
PRRX2, MST1R, NSA2, KLF6, PLPP1, CD27, ZNF593, P4HA2, TRPM4, EMC3, MNAT1, CTSV, PTK2, IRF7, RAB17, DMBT1, S100A13, COMMD3, GRN, EIF2S3, SST, CORO1C, CYB5A, C1orf54, ACP5,
ACTA2, LGALSL, TNFAIP1, GLO1, GPRC5C, IFI6, RNF167, ECI2, PTRH2, ENO3, EIF2B2, CHPF, CRLF1, ARL6IP5, FEZ2, H2AC8, SNRPG, DNAJB6, POLDIP2, SLC1A1, TNFSF10, C19orf53, EXOSC4, CRK, SERPINB6,
RHOD, BMP2, CTSD, CD36, IL6ST, RPP38, NEU1, RBKS, TUBB2A, RIPK4, TIMP2, DYNLT3, BBC3, AHCY, FRMD4B, RPP40, CTNNAL1, FXR1, NPC2, BCAS4, MXRA7, RAB9A, S100A14, COX7A2L, NNMT

Link: https://ncbi.nlm.nih.gov/gene/6519
